24hr trimethadione
Rattus norvegicus, Enrichr library TG GATES 2020

Set type: genes differentially expressed in rat or human cells and tissues after a compound
Resource: https://toxico.nibiohn.go.jp/english/

Genes (552):
Aarsd1, Abcb1a, Abcc3, Acyp1, Acyp2, Adamts1, Adgrv1, Aen, Ahctf1, Ahsa1, Akr7a3, Aldh1a1, Aldh1a7, Aldh1b1, Aldh5a1, AMD2, Ankrd10, Anp32b, Anxa7, Ap1s3, Por, Arhgap11a, Arhgap19, Asf1a, Asf1b,
Aspm, Atad2, Atad5, Atg10, Atosa, Atp2b2, Atp5if1, Atr, Aunip, Aurka, Aurkb, Bcl6b, Bex3, Bfar, Birc5, Blm, Bmf, Bmyc, Brca1, Bub1, Bub1b, C18h18orf54, C1h9orf40, C2h4orf46, Ca2,
Ca3, Cacybp, Casp12, Casp4, Casp7, Cavin3, Cbx5, Ccdc117, Ccdc125, Ccdc163, Ccdc34, Ccna2, Ccnb1, Ccnb2, Ccne1, Ccne2, Ccnf, Ccng1, Cct5, Cct6a, Cdc20, Cdc27, Cdc45, Cdca2, Cdca3,
Cdca5l1, Cdca7, Cdca8, Cdk2, Cdk5rap2, Cdkn2c, Cdkn2d, Cdkn3, Cdt1, Cenpe, Cenpf, Cenpi, Cenpk, Cenpl, Cenpm, Cenpn, Cenpq, Cenpt, Cenpu, Cenpw, Cep164, Cep57l1, Cep76, Chaf1a, Chaf1b,
Chek1, Chek2, Chordc1, Chtf18, Cidec, Cisd2, Cks2, Cmc1, Cmss1, Cnih4, Col5a2, Cpsf6, Creg1, CRXOS, Cryl1, Csad, Csrp2, Cstf2, Cxadr, Cyfip2, Cyp2d4, Cyp2j3, Cyp3a23-3a1, Cyp3a9, Cyp7a1,
Daam1, Dapk1, Dck, Dctd, Dctpp1, Ddb2, Ddias, Ddx39a, Dek, Depdc1, Depdc1b, Diaph3, Dlgap5, Dnajb1, Dnajc9, Dnmt1, Dnph1, Donson, Dscc1, Dsn1, Dtl, Dtymk, Dut, DYNLT1A, E2f1,
E2f5, E2f8, Ect2, Edil3, Eeig2, Elapor1, Elovl5, Elovl6, Ephx1, Ercc6l, Esco2, Espl1, Ethe1, Exo1, Exosc8, Ezh2, Fam135a, Fam216a, Fam72a, Fancb, Fancd2, Fastkd5, Fen1, Pfas, Foxm1,
G2e3, Gas2l3, Gas6, Gclc, Gclm, Gemin6, Gfra1, Gins1, Gins4, Gle1, GM44505, GM4961, GM9833, Gmnn, Gmppb, Gpcpd1, Gpr19, Gpsm2, Gsr, Gss, Gsta3, Gtf2h1, Gtse1, H2ax, H2az1,
H2bc21, Hamp, Hat1, Haus4, Haus6, Haus7, Hdgf, Hdhd3, Hes6, Hirip3, Hltf, Hmgcr, Hmmr, Hpf1, Hsd11b2, Hsp90ab1, Hspa14, Hspb8, Hsph1, Htatip2, Hyls1, Idi1, Ifrd2, Ift27, Igfals,
Igfbp2, Il6r, Impdh2, Incenp, Ing2, Inhbc, Ipo11, Ipo5, Iqgap3, Itgb3bp, Jpt1, Jun, Kif11, Kif14, Kif18a, Kif18b, Kif20a, Kif20b, Kif22, Kif23, Kifc1, Klf6, Knstrn, Kntc1, Lancl1,
Cdk1, Lgsn, Lig1, Lin54, Lin9, Lmnb1, Lmnb2, LOC100909491, LOC100911946, LOC100912002, LOC102549203, LOC102550824, LOC501038, LOC684841, Loxl2, Lsm2, Lsm8, Luc7l1, Mad2l1, Mafb, Map3k20, Mboat1, MCHM2, Mcm3, Mcm4,
Mcm5, Mcm6, Mcm7, Mcm8, Mcrip2, Mdc1, Mdm2, Melk, Mgme1, Mims2, Mis18a, Mki67, Mmgt2, Mms22l, Mnd1, Morc4, Mrto4, Msh3, Msi2, E2f2, Mtap, Mthfr, Mup4l1, Mxd3, Mybl1,
Naa16, Naa40, Nap1l1, Nasp, Ncapd2, Ncapd3, Ncapg2, Ncaph, Ncaph2, Ndc1, Nde1, Nectin2, Nlrx1, Noa1, Nop56, Npas2, Nr1d2, Nrep, Nrg1, Nsd3, Nsmce4a, Nt5dc2, Nudcd2, Nuf2, Nup155,
Nup205, Nup210, Nup35, Nup85, Nup93, Nusap1, Nxt1, Odf2, Onecut1, Orc6, Omd, Pabpc1l2a, Pabpc4, Palm2akap2, Parpbp, Paxip1, Pbk, Pcgf5, Pclaf, Pcna, Pds5b, Pdzph1, Pelo, Pfkfb1, Pgp,
Phgdh, Phlda3, Pik3c2g, Pklr, Pkmyt1, Pkp2, Plcxd2, Plek2, Plekhb1, Plin2, Plk1, Plk4, Plpp2, Plpp3, Pmf1, Pmm1, Poc1a, Pola1, Pold1, Pold2, Pold3, Pole, Pole2, Polg2, Rpa2,
Polr3g, Poteml2, Ppih, Ppp1r3b, Prc1, Prim1, Prim2, Procr, Prpf38b, Prpf4b, Prps1, Psat1, Psip1, Psmc3ip, Psrc1, Pter, Pttg1, Purg, R3hdm2, Rab40b, Racgap1, Rad18, Rad51ap1, Rad54l, Rai14,
Rangrf, Rbbp7, Rbbp8, Rbl1, Rbm33, Reep4, Rfc2, Rfc3, Rfc4, Rfc5, Rfwd3, Rif1, Ripk3, Rnase4, Rprm, Rps2-ps10, Rad1, Rragd, Rrm1, RT1-CE5, Sack1d, Sapcd2, Sardh, Sass6, Saxo6,
Scd, Sclt1, Serpina3m, Setd4, Sez6, Sfpq, Sgo1, Shcbp1, Ska1, Ska3, Slbp, Slc13a4, Slc22a23, Slc22a25, Slc22a30, Slc22a8, Slc25a23, Slc25a28, Slc27a5, Slc2a5, Slc35e3, Slc37a4, Slc39a10, Slc3a2, Slc43a2,
Slc45a3, Slc6a13, Slco1a4, Slco1a6, Sltm, Smarcc1, Smc2, Smc4, Smg5, Smim1, Smpd3, Snrpa, Snrpa1, Snx10, Spag5, Spc24, Spc25, Spdl1, Srgap2, Sri, Srxn1, St6galnac3, Stac3, Stil, Stip1,
Stk17b, Sult1c2a, Tacc3, Taf5, Taf6l, Tamm41, Tardbp, Tbc1d31, Tcf19, Tgif1, Thnsl2, Thop1, Thrsp, Timeless, Timm21, Timm8a1, Timm9, Tk1, Tmem41a, Tmem9, Tmem97, Tmpo, Tnfaip8l1, Top2a, Topbp1,
Traf4, Traip, Trim24, Trim37, Trim47, Trim59, Trpc2, Trub1, Tsc22d1, Ttc32, Ttc9c, Ttk, Tuba4a, Tubb4b, Tubb5, Tubb6, Tube1, Tubg1, Tubgcp2, Txnrd1, Tyms, Ube2c, Ube2s, Ube2t, Ubl4a,
Ubxn2a, Ugdh, Ugt2b1, Ugt2b34l1, Uhrf1, Upf3b, Usp1, Usp10, Usp9x, Vrk1, Wasf1, Wdhd1, Wee1, Wsb1, Xpnpep2, Xpo1, Xpo4, Xrcc2, Xtbd1, Yars2, Ywhah, Zdhhc2, Zfand2a, Zfp324, Zfp367,
Zwilch, Zwint
